Set: CPC006 HT29 24H-sirolimus-10.0
Species: Homo sapiens
Database: Enrichr library LINCS L1000 Chem Pert
Set type: genes differentially expressed after treatment with a drug or compound
Resource: https://clue.io/

Up-regulated or higher (58):
RTN3, EP300, APOC4, BNC2, BRCA2, PWP1, AASS, GATA1, ATP6V0E1, EPN2, TCTA, ERGIC3, ID4, DOCK9, JAG2, IMPDH1, DDX31, NRP1, H2BC8, ULK2, ALOX5AP, PPFIBP2, BCAT2, PPIA, MAP2K4,
IPO9, INF2, PROS1, CLU, CD47, RELB, APRT, NAV2, DPT, PRNP, CYP2E1, SMC1A, ALDH4A1, COCH, MLEC, PTGDR, ID2, COPZ1, AKAP13, IGLV6-57, MARS1, BTF3P11, ASGR2, KLHL20, CD40,
HUS1, RFC5, DNAJC6, DTL, BRD3OS, MBNL2, DNASE2, CDC14A

Down-regulated or lower (37):
- IFNA2 (interferon alpha 2)
- AURKA (aurora kinase A)
- ARPC4 (actin related protein 2/3 complex subunit 4)
- NPC1 (NPC intracellular cholesterol transporter 1)
- CA12 (carbonic anhydrase 12)
- CPS1 (carbamoyl-phosphate synthase 1)
- CAPRIN1 (cell cycle associated protein 1)
- DSG2 (desmoglein 2)
- EXT2 (exostosin glycosyltransferase 2)
- MICALL1 (MICAL like 1)
- CPS1-IT1 (CPS1 intronic transcript 1)
- DUS2 (dihydrouridine synthase 2)
- CD6 (CD6 molecule)
- NAXD (NAD(P)HX dehydratase)
- CSNK2A1 (casein kinase 2 alpha 1)
- BATF (basic leucine zipper ATF-like transcription factor)
- FBXO9 (F-box protein 9)
- CORIN (corin, serine peptidase)
- CYP2A7 (cytochrome P450 family 2 subfamily A member 7)
- CYP3A43 (cytochrome P450 family 3 subfamily A member 43)
- ATP2B2 (ATPase plasma membrane Ca2+ transporting 2)
- GNA15 (G protein subunit alpha 15)
- HCG4B (HLA complex group 4B)
- EP400 (E1A binding protein p400)
- FMO2 (flavin containing dimethylaniline monoxygenase 2)
- CLPX (caseinolytic mitochondrial matrix peptidase chaperone subunit X)
- GFRA2 (GDNF family receptor alpha 2)
- PRKACA (protein kinase cAMP-activated catalytic subunit alpha)
- CCPG1 (cell cycle progression 1)
- ADH5 (alcohol dehydrogenase 5 (class III), chi polypeptide)
- GRN (granulin precursor)
- PLEKHH3 (pleckstrin homology, MyTH4 and FERM domain containing H3)
- ARHGAP28 (Rho GTPase activating protein 28)
- BCR (BCR activator of RhoGEF and GTPase)
- HMGCS1 (3-hydroxy-3-methylglutaryl-CoA synthase 1)
- CYP20A1 (cytochrome P450 family 20 subfamily A member 1)
- BMP1 (bone morphogenetic protein 1)
